Organism: Homo sapiens
Source: Harmonizome dataset LINCS L1000 CMAP Signatures of Differentially Expressed Genes for Small Molecules
Set type: small molecule perturbation
Association: gene-small molecule associations by differential expression of gene following small molecule perturbation
Measurement: gene expression by L1000 assay

Increased expression (41):
1060P11.3, CTSH, LIPG, CKB, CEP57, MSLN, MAP7, TSHR, FGFR4, CXCL8, ABLIM1, CCN2, CIAO3, RASGRP3, MBNL2, PAPSS2, BICC1, PBX1, ID2, KLK10, IL18, SFTPB, ZNF185, PSAP, CTSE,
VPS28, IGF1R, NEDD9, IL6, ETV1, NFIB, SERPINB5, LIMCH1, PLAAT3, HMOX1, AMOTL2, FNDC3B, SOX4, ISLR, ALDH1A1, SLC7A7

Decreased expression (52):
ACTG2, ACTN1, ANK3, ARL4A, BEX4, CDC25A, CDH1, CHI3L1, CXCL14, DHRS2, ECM1, EIF5A, FABP5, FGF13, FKBP1B, GPX7, GUCY1A1, HOXA10, HOXA5, HSPA2, IGHM, JMJD6, KRAS, MAN1A1, MME,
NPTX2, NPY1R, PDE4DIP, PDLIM3, PEX11A, PHLDA2, PHTF2, PIP, PLCB1, PPM1B, PRKAR2B, PRKCB, PSCA, RTN1, SCG2, SHOX2, SLC30A1, SLC5A6, SNAP25, SPP1, SV2C, TAGLN, TBX2, TMEM158, TUBB2A,
TUBB3, VAV3

Gene set: BRD-K69932463_AZD-8055_MDAMB231_3_h_0.04_um
